Gene list: LJP006 SKBR3 24H-WYE-125132-10
Species: Homo sapiens
Database: Enrichr library LINCS L1000 Chem Pert
Set type: genes differentially expressed after treatment with a drug or compound
Resource: https://clue.io/

Up-regulated or higher (150):
- ABCA5 (ATP binding cassette subfamily A member 5)
- ABCG1 (ATP binding cassette subfamily G member 1)
- AGR2 (anterior gradient 2, protein disulphide isomerase family member)
- AMIGO2 (adhesion molecule with Ig like domain 2)
- ANXA1 (annexin A1)
- ARHGEF3 (Rho guanine nucleotide exchange factor 3)
- ATF3 (activating transcription factor 3)
- ATP5MC2 (ATP synthase membrane subunit c locus 2)
- ATXN1 (ataxin 1)
- C5AR1 (complement C5a receptor 1)
- CALML5 (calmodulin like 5)
- CAMLG (calcium modulating ligand)
- CASP4 (caspase 4)
- CBLB (Cbl proto-oncogene B)
- CBR3 (carbonyl reductase 3)
- CD55 (CD55 molecule (Cromer blood group))
- CDH11 (cadherin 11)
- CDK5RAP3 (CDK5 regulatory subunit associated protein 3)
- CDK7 (cyclin dependent kinase 7)
- CEACAM5 (CEA cell adhesion molecule 5)
- CEACAM6 (CEA cell adhesion molecule 6)
- CIRBP (cold inducible RNA binding protein)
- CLDN4 (claudin 4)
- CLIC5 (CLIC family member 5)
- COPA (coat protein complex I subunit alpha)
- CTDSP2 (CTD small phosphatase 2)
- CTSL (cathepsin L)
- CYTH1 (cytohesin 1)
- DAPK1 (death associated protein kinase 1)
- DEPP1 (DEPP autophagy regulator 1)
- DEPTOR (DEP domain containing MTOR interacting protein)
- DNAJC12 (DnaJ heat shock protein family (Hsp40) member C12)
- DUSP4 (dual specificity phosphatase 4)
- DUSP5 (dual specificity phosphatase 5)
- ECM1 (extracellular matrix protein 1)
- EEF1A2 (eukaryotic translation elongation factor 1 alpha 2)
- EFNA1 (ephrin A1)
- EIF3D (eukaryotic translation initiation factor 3 subunit D)
- ELF3 (E74 like ETS transcription factor 3)
- ERG (ETS transcription factor ERG)
- EVI2A (ecotropic viral integration site 2A)
- F2RL1 (F2R like trypsin receptor 1)
- FNDC3B (fibronectin type III domain containing 3B)
- FOXO3 (forkhead box O3)
- FXR1 (FMR1 autosomal homolog 1)
- GALNT6 (polypeptide N-acetylgalactosaminyltransferase 6)
- GALNT7 (polypeptide N-acetylgalactosaminyltransferase 7)
- GCC2 (GRIP and coiled-coil domain containing 2)
- GDF15 (growth differentiation factor 15)
- GLRX (glutaredoxin)
- GOLGB1 (golgin B1)
- GPR137B (G protein-coupled receptor 137B)
- GPRC5A (G protein-coupled receptor class C group 5 member A)
- H1-0 (H1.0 linker histone)
- H2AC6 (H2A clustered histone 6)
- HBD (hemoglobin subunit delta)
- HBP1 (HMG-box transcription factor 1)
- HES1 (hes family bHLH transcription factor 1)
- HNRNPA1 (heterogeneous nuclear ribonucleoprotein A1)
- HSPA2 (heat shock protein family A (Hsp70) member 2)
- IFI16 (interferon gamma inducible protein 16)
- IGBP1 (immunoglobulin binding protein 1)
- IL18 (interleukin 18)
- INPP4B (inositol polyphosphate-4-phosphatase type II B)
- ITGB5 (integrin subunit beta 5)
- JARID2 (jumonji and AT-rich interaction domain containing 2)
- KDM5B (lysine demethylase 5B)
- KLF6 (KLF transcription factor 6)
- KLHDC2 (kelch domain containing 2)
- LCN2 (lipocalin 2)
- LGALS3 (galectin 3)
- LINC00342 (long independently transcribed non-coding RNA 342)
- LRRFIP1 (LRR binding FLII interacting protein 1)
- LXN (latexin)
- LYPD1 (LY6/PLAUR domain containing 1)
- MAFF (MAF bZIP transcription factor F)
- MANSC1 (MANSC domain containing 1)
- MARCKS (myristoylated alanine rich protein kinase C substrate)
- MARF1 (meiosis regulator and mRNA stability factor 1)
- MGLL (monoglyceride lipase)
- MTSS1 (MTSS I-BAR domain containing 1)
- MTUS1 (microtubule associated scaffold protein 1)
- MVP (major vault protein)
- MXI1 (MAX interactor 1, dimerization protein)
- MYO6 (myosin VI)
- N4BP2L2 (NEDD4 binding protein 2 like 2)
- NBR1 (NBR1 autophagy cargo receptor)
- NCK2 (NCK adaptor protein 2)
- NEDD9 (neural precursor cell expressed, developmentally down-regulated 9)
- NMI (N-myc and STAT interactor)
- NPEPL1 (aminopeptidase like 1)
- NPIPB3 (nuclear pore complex interacting protein family member B3)
- NRIP1 (nuclear receptor interacting protein 1)
- OPTN (optineurin)
- P2RX4 (purinergic receptor P2X 4)
- PAPSS2 (3'-phosphoadenosine 5'-phosphosulfate synthase 2)
- PDLIM5 (PDZ and LIM domain 5)
- PLAT (plasminogen activator, tissue type)
- PLCB1 (phospholipase C beta 1)
- POLR1D (RNA polymerase I and III subunit D)
- PRKCH (protein kinase C eta)
- PRSS8 (serine protease 8)
- PTPN12 (protein tyrosine phosphatase non-receptor type 12)
- RAB11FIP1 (RAB11 family interacting protein 1)
- RAB13 (RAB13, member RAS oncogene family)
- RAB9A (RAB9A, member RAS oncogene family)
- RAP1GAP (RAP1 GTPase activating protein)
- RGS10 (regulator of G protein signaling 10)
- RHOBTB3 (Rho related BTB domain containing 3)
- RIOK3 (RIO kinase 3)
- RIPK2 (receptor interacting serine/threonine kinase 2)
- RND3 (Rho family GTPase 3)
- RPL36 (ribosomal protein L36)
- RPS11 (ribosomal protein S11)
- S100P (S100 calcium binding protein P)
- SAT1 (spermidine/spermine N1-acetyltransferase 1)
- SCRN1 (secernin 1)
- SERINC1 (serine incorporator 1)
- SERPINB1 (serpin family B member 1)
- SERPINE1 (serpin family E member 1)
- SFRP4 (secreted frizzled related protein 4)
- SLC12A2 (solute carrier family 12 member 2)
- SLC2A10 (solute carrier family 2 member 10)
- SLC38A2 (solute carrier family 38 member 2)
- SLC67A1 (solute carrier family 67 member 1)
- SLC7A11 (solute carrier family 7 member 11)
- SLC7A7 (solute carrier family 7 member 7)
- SMAD3 (SMAD family member 3)
- SNHG32 (small nucleolar RNA host gene 32)
- SOX9 (SRY-box transcription factor 9)
- SPDEF (SAM pointed domain containing ETS transcription factor)
- SQSTM1 (sequestosome 1)
- SRGN (serglycin)
- STK10 (serine/threonine kinase 10)
- SULF1 (sulfatase 1)
- TBC1D9 (TBC1 domain family member 9)
- TCN1 (transcobalamin 1)
- TIMP2 (TIMP metallopeptidase inhibitor 2)
- TMC5 (transmembrane channel like 5)
- TMEM63A (transmembrane protein 63A)
- TOM1L1 (target of myb1 like 1 membrane trafficking protein)
- TRAF5 (TNF receptor associated factor 5)
- VNN1 (vanin 1)
- VPS28 (VPS28 subunit of ESCRT-I)
- WDR45 (WD repeat domain 45)
- WIPI1 (WD repeat domain, phosphoinositide interacting 1)
- XIST (X inactive specific transcript)
- ZC2HC1A (zinc finger C2HC-type containing 1A)
- ZKSCAN1 (zinc finger with KRAB and SCAN domains 1)
- ZNF277 (zinc finger protein 277)

Down-regulated or lower (131):
PHGDH, UCHL1, GPI, CXCL13, PPIC, ID1, FEN1, TUBB4B, CHEK2, KRT5, KRT14, C1S, DHCR7, SKP2, SCD, HACD2, MYBL1, SMC4, PPIF, NR2F6, PTGER4, MYCBP, CDC7, RANBP1, HLA-DQA1,
TYMS, SRM, ALG8, TMEM97, CCND1, INSIG1, HLA-DQB1, HACD3, KRT6B, S100A2, EBP, CYP4B1, DTL, MLEC, DHCR24, ZWINT, LSM4, IFRD2, ATP6V0E2, CDKN2C, DCXR, WT1, FKBP5, COL4A5, GOT2,
RAB5IF, GINS2, ALDOC, RCAN2, GNAS, RDH11, CDC25A, SDF2L1, SERPINA1, CKS2, CRLF1, GAL, LMO3, TPSB2, IMPA2, RTN1, E2F2, SPIB, SPARCL1, PTGDS, CCND3, ANPEP, TUBG1, SGK1, GINS1,
MELK, RGS13, TRAPPC3, CCL19, CDKN3, PGC, GSTM3, CHI3L1, PEG10, SNRNP25, SFN, ABAT, HSPH1, TMPO, HMGB3, FGG, MCM4, DONSON, ICMT, ABCD3, SLC16A1, BIRC5, CDK1, TUBA4A, CYCS,
UBE2S, STMN1, FGFR3, ASF1B, PRPS1, CXCL9, DUSP2, PARP2, PCP4, C3, CD24, CXCL10, NUSAP1, MYBL2, ATAD2, CSTA, COL4A6, CYB5A, SERPINI1, CCNA2, P2RY14, MT1E, MAOA, PBK, TPSAB1,
KRT17, CLU, LMNB1, PCLAF, CTSH, RRM2
